Gene set: CRCGN015_MCF10A_48H:A08
Species: Homo sapiens
Database: Harmonizome dataset Carcinogenome Chemical Perturbation Carcinogenicity Signatures
Description: potassium 1h-indol-3-yl sulfate 34.76 um perturbation at 48 h in MCF10A (Carcinogenome)
Set type: small molecule perturbation
Association: gene-small molecule perturbation associations by differential expression of gene following small molecule perturbation
Measurement: gene expression by L1000 assay

Increased expression (36):
IER3 TIPARP IL1B WIF1 UBQLN2 TLR4 ZNF589 TIMM22 EREG MAP7 ANO10 FZD1 CWH43 TXNRD1 CRCT1 IL1A RNPS1 C5 TALDO1 CMTM6 AQP9 BPGM PLCXD1 COL1A2 MBOAT2
ENDOU MTX2 PPFIBP2 DRAP1 HMOX1 CMAS ZNF710 PTK6 COL3A1 PUM3 IL36RN

Decreased expression (38):
ANXA3 HSPA1A PSMD10 CCNB1 TIMM9 P4HTM STUB1 VDAC1 ARPP19 DHRS7 PARP2 HMG20B NSA2 MRPS27 CNIH1 S100B PLEKHA4 CAPN3 NXF2B HAAO MCCC2 ZBTB32 COMMD3-BMI1 CDKN3 PSMC6
MIA PPID CYTH3 CLPP SELENOW RNF34 GZMM PIK3R1 HSPG2 TNNI2 HPRT1 HSPB2 ENO2
